Organism: Homo sapiens
Source: Harmonizome dataset LINCS L1000 CMAP Signatures of Differentially Expressed Genes for Small Molecules
Set type: small molecule perturbation
Association: gene-small molecule associations by differential expression of gene following small molecule perturbation
Measurement: gene expression by L1000 assay

Increased expression (39):
1060P11.3, AKAP9, AQP1, AUTS2, CCNG2, CD151, CD24, CDKN1B, COMP, CTSB, CYTH1, DKK1, EFEMP1, EGFR, FBN2, FGFR2, FGFR3, FN1, H2AC6, IGSF3, JAG1, KIF14, MET, MT1X, MTSS1,
MYL12B, NEAT1, NLRP2, NRN1, PPL, RPL37A, RPS4Y1, SIRT3, TBC1D1, TGFBR2, TMT1A, TRPS1, TSC22D3, WEE1

Decreased expression (32):
- ACAT2 (acetyl-CoA acetyltransferase 2)
- ADI1 (acireductone dioxygenase 1)
- ATF5 (activating transcription factor 5)
- CDC25A (cell division cycle 25A)
- CELF2 (CUGBP Elav-like family member 2)
- CLGN (calmegin)
- CLIC5 (CLIC family member 5)
- DACH1 (dachshund family transcription factor 1)
- DNAJA1 (DnaJ heat shock protein family (Hsp40) member A1)
- FABP6 (fatty acid binding protein 6)
- FADS1 (fatty acid desaturase 1)
- FRZB (frizzled related protein)
- HBB (hemoglobin subunit beta)
- HPGD (15-hydroxyprostaglandin dehydrogenase)
- HSPA14 (heat shock protein family A (Hsp70) member 14)
- HSPA1A (heat shock protein family A (Hsp70) member 1A)
- IDI1 (isopentenyl-diphosphate delta isomerase 1)
- LGALS3BP (galectin 3 binding protein)
- MYLK (myosin light chain kinase)
- NREP (neuronal regeneration related protein)
- PEA15 (proliferation and apoptosis adaptor protein 15)
- PLN (phospholamban)
- PPIF (peptidylprolyl isomerase F)
- PRPF4 (pre-mRNA splicing tri-snRNP complex factor PRPF4)
- RGS5 (regulator of G protein signaling 5)
- RPIA (ribose 5-phosphate isomerase A)
- SCD (stearoyl-CoA desaturase)
- SRSF7 (serine and arginine rich splicing factor 7)
- SUB1 (SUB1 regulator of transcription)
- TF (transferrin)
- TFF1 (trefoil factor 1)
- WT1 (WT1 transcription factor)

Gene set: BRD-K69932463_AZD-8055_MCF10A_3_h_0.04_um
